Organism: Homo sapiens
Source: Enrichr library LINCS L1000 Chem Pert
Set type: genes differentially expressed after treatment with a drug or compound
Resource: https://clue.io/

Up-regulated or higher (143):
- OLFM1 (olfactomedin 1)
- RASA1 (RAS p21 protein activator 1)
- ERAL1 (Era like 12S mitochondrial rRNA chaperone 1)
- AURKA (aurora kinase A)
- MAT2A (methionine adenosyltransferase 2A)
- RRN3 (RNA polymerase I transcription factor RRN3)
- APRT (adenine phosphoribosyltransferase)
- CMPK1 (cytidine/uridine monophosphate kinase 1)
- ERG28 (ergosterol biosynthesis 28 homolog)
- NFIB (nuclear factor I B)
- DAPK1 (death associated protein kinase 1)
- JUN (Jun proto-oncogene, AP-1 transcription factor subunit)
- NR0B1 (nuclear receptor subfamily 0 group B member 1)
- RAB3GAP2 (RAB3 GTPase activating non-catalytic protein subunit 2)
- NOP14-AS1 (NOP14 antisense RNA 1)
- C19orf53 (chromosome 19 open reading frame 53)
- RTN3 (reticulon 3)
- ITGA8 (integrin subunit alpha 8)
- DRD1 (dopamine receptor D1)
- RAD50 (RAD50 double strand break repair protein)
- RHOV (ras homolog family member V)
- BRCA1 (BRCA1 DNA repair associated)
- ABI2 (abl interactor 2)
- CBLL1 (Cbl proto-oncogene like 1)
- KCNJ12 (potassium inwardly rectifying channel subfamily J member 12)
- CTC1 (CST telomere replication complex component 1)
- ATOSB (atos homolog B)
- TLCD3A (TLC domain containing 3A)
- C2CD2L (C2CD2 like)
- CCND2 (cyclin D2)
- CHMP4A (charged multivesicular body protein 4A)
- TGM2 (transglutaminase 2)
- TAF1A (TATA-box binding protein associated factor, RNA polymerase I subunit A)
- PROM1 (prominin 1)
- ADCK2 (aarF domain containing kinase 2)
- MTMR7 (myotubularin related protein 7)
- ADH5 (alcohol dehydrogenase 5 (class III), chi polypeptide)
- VAMP2 (vesicle associated membrane protein 2)
- KIR3DL1 (killer cell immunoglobulin like receptor, three Ig domains and long cytoplasmic tail 1)
- NOTCH1 (notch receptor 1)
- KRT5 (keratin 5)
- NR0B2 (nuclear receptor subfamily 0 group B member 2)
- KAZN (kazrin, periplakin interacting protein)
- ZNF287 (zinc finger protein 287)
- PHC1 (polyhomeotic homolog 1)
- ABCA4 (ATP binding cassette subfamily A member 4)
- HINT1 (histidine triad nucleotide binding protein 1)
- LAMB4 (laminin subunit beta 4)
- GZMH (granzyme H)
- NPHS1 (NPHS1 adhesion molecule, nephrin)
- OR10J1 (olfactory receptor family 10 subfamily J member 1)
- CPNE3 (copine 3)
- EI24 (EI24 autophagy associated transmembrane protein)
- B3GALT4 (beta-1,3-galactosyltransferase 4)
- DDX27 (DEAD-box helicase 27)
- KLF3-AS1 (KLF3 antisense RNA 1)
- MAP2K2 (mitogen-activated protein kinase kinase 2)
- PPP1R10 (protein phosphatase 1 regulatory subunit 10)
- ITCH (itchy E3 ubiquitin protein ligase)
- NRXN2 (neurexin 2)
- CSGALNACT2 (chondroitin sulfate N-acetylgalactosaminyltransferase 2)
- NAXD (NAD(P)HX dehydratase)
- ZSWIM8 (zinc finger SWIM-type containing 8)
- NFX1 (nuclear transcription factor, X-box binding 1)
- LAMP2 (lysosome associated membrane protein 2)
- TMEM94 (transmembrane protein 94)
- CDK16 (cyclin dependent kinase 16)
- GUCY1B1 (guanylate cyclase 1 soluble subunit beta 1)
- NRP1 (neuropilin 1)
- CAPN10 (calpain 10)
- HSPG2 (heparan sulfate proteoglycan 2)
- ASRGL1 (asparaginase and isoaspartyl peptidase 1)
- IGHM (immunoglobulin heavy constant mu)
- GRN (granulin precursor)
- IFT81 (intraflagellar transport 81)
- BLTP1 (bridge-like lipid transfer protein family member 1)
- EPB41L1 (erythrocyte membrane protein band 4.1 like 1)
- LOC145678
- PRKCI (protein kinase C iota)
- ETF1 (eukaryotic translation termination factor 1)
- GRID2 (glutamate ionotropic receptor delta type subunit 2)
- CIB2 (calcium and integrin binding family member 2)
- NR4A3 (nuclear receptor subfamily 4 group A member 3)
- WASHC3 (WASH complex subunit 3)
- ENPEP (glutamyl aminopeptidase)
- C5 (complement C5)
- CLOCK (clock circadian regulator)
- CNPPD1 (cyclin Pas1/PHO80 domain containing 1)
- HUS1 (HUS1 checkpoint clamp component)
- BTF3P11 (basic transcription factor 3 pseudogene 11)
- MYNN (myoneurin)
- OGDH (oxoglutarate dehydrogenase)
- SLC17A7 (solute carrier family 17 member 7)
- TCP10L3 (t-complex 10 like 3 (pseudogene))
- APOE (apolipoprotein E)
- OXSR1 (oxidative stress responsive kinase 1)
- ZKSCAN4 (zinc finger with KRAB and SCAN domains 4)
- IGFBP6 (insulin like growth factor binding protein 6)
- RASGRF1 (Ras protein specific guanine nucleotide releasing factor 1)
- VAPB (VAMP associated protein B and C)
- MEIS3P1 (Meis homeobox 3 pseudogene 1)
- PNP (purine nucleoside phosphorylase)
- APOC4 (apolipoprotein C4)
- SUV39H1 (SUV39H1 histone lysine methyltransferase)
- DYRK2 (dual specificity tyrosine phosphorylation regulated kinase 2)
- RETREG2 (reticulophagy regulator family member 2)
- DHRS12 (dehydrogenase/reductase 12)
- MRPL24 (mitochondrial ribosomal protein L24)
- BIRC2 (baculoviral IAP repeat containing 2)
- PRKCQ (protein kinase C theta)
- BAX (BCL2 associated X, apoptosis regulator)
- NSG2 (neuronal vesicle trafficking associated 2)
- HUNK (hormonally up-regulated Neu-associated kinase)
- NOL3 (nucleolar protein 3)
- ADAMTS13 (ADAM metallopeptidase with thrombospondin type 1 motif 13)
- NPHS2 (NPHS2 stomatin family member, podocin)
- DCLK1 (doublecortin like kinase 1)
- HBS1L (HBS1 like translational GTPase)
- PLXND1 (plexin D1)
- ITGB4 (integrin subunit beta 4)
- MTOR (mechanistic target of rapamycin kinase)
- CALD1 (caldesmon 1)
- IDH2 (isocitrate dehydrogenase (NADP(+)) 2)
- PMEPA1 (prostate transmembrane protein, androgen induced 1)
- EPOR (erythropoietin receptor)
- NBR1 (NBR1 autophagy cargo receptor)
- SHTN1 (shootin 1)
- EID1 (EP300 interacting inhibitor of differentiation 1)
- NRSN2 (neurensin 2)
- GTF2H3 (general transcription factor IIH subunit 3)
- NPAS1 (neuronal PAS domain protein 1)
- HNRNPA3 (heterogeneous nuclear ribonucleoprotein A3)
- CLEC4A (C-type lectin domain family 4 member A)
- ACRV1 (acrosomal vesicle protein 1)
- KAZALD1 (Kazal type serine peptidase inhibitor domain 1)
- NCR3 (natural cytotoxicity triggering receptor 3)
- KCNK1 (potassium two pore domain channel subfamily K member 1)
- FBXL12 (F-box and leucine rich repeat protein 12)
- GUCY1B2 (guanylate cyclase 1 soluble subunit beta 2 (pseudogene))
- NRTN (neurturin)
- SYNRG (synergin gamma)
- JMJD7 (jumonji domain containing 7)
- HMOX2 (heme oxygenase 2)

Down-regulated or lower (177):
ABCF2, ACACA, ADM, AGK, AHSA1, AHSG, AKIRIN2-AS1, AKR1A1, AKR1B1, AKT3, ALX3, AMACR, AMIGO2, AMMECR1, ANXA11, AOX1, AP1M2, AP2S1, APBB2, APOBEC3G, ARHGAP12, ARHGAP25, ARHGAP26, ARHGAP28, ARHGAP32,
ARHGAP33, ARHGEF17, ARID5B, ARL3, ARRB2, ASMT, ATP2B2, ATP2C1, ATP6V0E1, ATP6V1C1, ATXN1, B3GALT1, BABAM2, BAHCC1, BAIAP3, BCR, BHLHE40, BHMT, BIN1, BLZF1, BRD3, C12orf43, C2, CA14, CACNA1I,
CACNG4, CACNG5, CAMSAP1, CARMIL1, CASP3, CCDC15, CCHCR1, CCL5, CD28, CD3G, CD4, CD52, CD6, CDK8, CEP131, CES2, CHD3, CHD7, CHD8, CHM, CHMP1B, CHRNA9, CHRNG, CISD1, CLEC7A,
CLTC, CNDP2, CNPY2, COPZ2, CREB1, CXCR5, CYP3A7, DCHS1, DDIT4, DDN, DDR2, DDX3X, DGCR11, DKK3, DMAC2L, DNAH9, DPH2, DPYSL3, DRAM1, EGOT, EHMT1, EIF5A, ELAVL1, EPHB1, EVA1B,
EXO5, EYA2, FAM107A, FAM149B1, FAM50A, FBXO11, FDFT1, FFAR2, FMO2, FN1, FOXG1, GAA, GABRB3, GABRR2, GAPDH, GATA3, GET1, GGA1, GINS4, GJA5, GLDC, GMPPB, GTF2IRD1, H2BC8, HBB,
HEBP1, HEG1, HFE, HLA-DMA, HLTF, HNRNPAB, HOMER2, HRC, HSD17B11, HTATSF1, HTR5A, HYAL4, IL4R, ITGB3BP, JPT2, KLHL21, LAMP5, LPGAT1, LRPAP1, LYRM1, MAPKAPK2, MTCL1, MUC1, MYRF, NALF2,
NOSIP, NPR2, NUS1P3, PCM1, PHKG2, PLA2G15, POP4, PPARG, PSMD9, PTK2B, PTPN1, PTPRA, RAC2, RECK, RFX5, RGS10, SATB1, SFN, SH3BP5, SMNDC1, TCERG1, TMCO1, TNF, TSKU, VIPAS39,
XBP1, ZNF148

Set: CPC006 HA1E 6H-tg101348-11.1
